Gene set: CRCGN015_HEPG2_48H:L07
Species: Homo sapiens
Database: Harmonizome dataset Carcinogenome Chemical Perturbation Carcinogenicity Signatures
Description: iq 95.81 um perturbation at 48 h in HEPG2 (Carcinogenome)
Set type: small molecule perturbation
Association: gene-small molecule perturbation associations by differential expression of gene following small molecule perturbation
Measurement: gene expression by L1000 assay

Increased expression (12):
GATA3, INPP4B, DNAJB2, KIFBP, TNFRSF21, APBB2, FPGS, KAT6A, ERLIN2, CEMIP2, GOLGA7, CRTAP

Decreased expression (16):
S100P, PUF60, NGRN, CD58, APOH, PSMC5, ZNF219, RING1, HERPUD1, EXOC3, ALDH1A1, CCDC69, GPAA1, YJU2, AP2S1, CALML5
